Organism: Homo sapiens
Source: Harmonizome dataset Tahoe Therapeutics Tahoe 100M Perturbation Atlas
Set type: drug perturbation
Association: gene-drug perturbation associations by differential expression of gene following drug perturbation
Measurement: gene expression by RNA-seq

Increased expression (100):
FNDC3B EFNA5 NAMPT HSP90B1 TSC22D2 HSP90AB1 ITGA2 APLP2 ASPH ITGB1 TGM2 LAMA4 GPCPD1 DCBLD2 PTPN14 ARHGAP26 ESYT2 FHIP1A PDIA3 PCBP2 MAP4K4 KMT2E SGMS2 UBA6 PTPN12
SPTBN1 TPM3 AKAP13 PABPC1 HSP90AA1 AKAP12 HNRNPA1 ADAM9 FTH1 SYNE2 P4HB HIVEP2 SPAG9 PRRC2C MT2A EZR VMP1 OPTN PLAUR TNIP1 RTN4 TOP2A FOSL1 NRP1 CD44
TFG GALNT2 DIAPH1 NPEPPS CCNL1 HELZ FAM13A EPS8 DSPP MSN SIK3 POTEF IMMP2L CHD1 FXR1 ACTR3 RAB8B NFAT5 BCAR3 MYH9 COPA KYNU ITGA6 STRN3 BRD2
B4GALT5 BARX2 ELL2 MCL1 MYADM AREG KDM6A CD2AP CTNNB1 STK24 RNF149 USP3 PPARD PDIA6 FAM3C TXNRD1 SMYD3 KTN1 RBPJ MX2 PDZD8 PPP1R15A RIOK3 TBC1D8 YBX1

Decreased expression (100):
- LAMB3 (laminin subunit beta 3)
- HLA-B (major histocompatibility complex, class I, B)
- TMSB10 (thymosin beta 10)
- ERO1A (endoplasmic reticulum oxidoreductase 1 alpha)
- TPT1 (tumor protein, translationally-controlled 1)
- CP (ceruloplasmin)
- MMP7 (matrix metallopeptidase 7)
- F3 (coagulation factor III, tissue factor)
- AHNAK (AHNAK nucleoprotein)
- KLF6 (KLF transcription factor 6)
- ANXA2 (annexin A2)
- SEMA4B (semaphorin 4B)
- DTNA (dystrobrevin alpha)
- LAMC2 (laminin subunit gamma 2)
- EIF1 (eukaryotic translation initiation factor 1)
- TMSB4X (thymosin beta 4 X-linked)
- SAMD4A (sterile alpha motif domain containing 4A)
- AHNAK2 (AHNAK nucleoprotein 2)
- ACTG1 (actin gamma 1)
- RPL23 (ribosomal protein L23)
- GNB1 (G protein subunit beta 1)
- RPL34 (ribosomal protein L34)
- GNAS (GNAS complex locus)
- PLAU (plasminogen activator, urokinase)
- ISG15 (ISG15 ubiquitin like modifier)
- S100A6 (S100 calcium binding protein A6)
- HSPA5 (heat shock protein family A (Hsp70) member 5)
- ARL6IP1 (ARL6 interacting reticulophagy regulator 1)
- RPS24 (ribosomal protein S24)
- ALCAM (activated leukocyte cell adhesion molecule)
- KLF5 (KLF transcription factor 5)
- FUT8 (fucosyltransferase 8)
- RPL35A (ribosomal protein L35a)
- NCKAP5 (NCK associated protein 5)
- BZW1 (basic leucine zipper and W2 domains 1)
- ATP1B1 (ATPase Na+/K+ transporting subunit beta 1)
- TANC2 (tetratricopeptide repeat, ankyrin repeat and coiled-coil containing 2)
- APOL1 (apolipoprotein L1)
- HLA-E (major histocompatibility complex, class I, E)
- IGF1R (insulin like growth factor 1 receptor)
- ST8SIA6 (ST8 alpha-N-acetyl-neuraminide alpha-2,8-sialyltransferase 6)
- TM4SF1 (transmembrane 4 L six family member 1)
- SCD (stearoyl-CoA desaturase)
- NABP1 (nucleic acid binding protein 1)
- SERPINB9 (serpin family B member 9)
- SLC38A1 (solute carrier family 38 member 1)
- SLC5A3 (solute carrier family 5 member 3)
- MCU (mitochondrial calcium uniporter)
- BACE2 (beta-secretase 2)
- ARF1 (ARF GTPase 1)
- HLA-C (major histocompatibility complex, class I, C)
- IER3 (immediate early response 3)
- RPL31 (ribosomal protein L31)
- SESTD1 (SEC14 and spectrin domain containing 1)
- LASP1 (LIM and SH3 protein 1)
- ABL2 (ABL proto-oncogene 2, non-receptor tyrosine kinase)
- RPLP0 (ribosomal protein lateral stalk subunit P0)
- RAB7A (RAB7A, member RAS oncogene family)
- SQSTM1 (sequestosome 1)
- TMEM165 (transmembrane protein 165)
- IFI27 (interferon alpha inducible protein 27)
- RPS27A (ribosomal protein S27a)
- RALY (RALY heterogeneous nuclear ribonucleoprotein)
- PTTG1IP (PTTG1 interacting protein)
- SOX4 (SRY-box transcription factor 4)
- PTMA (prothymosin alpha)
- RPL19 (ribosomal protein L19)
- CDK6 (cyclin dependent kinase 6)
- PRKCA (protein kinase C alpha)
- PATJ (PATJ crumbs cell polarity complex component)
- RTN3 (reticulon 3)
- FOXO3 (forkhead box O3)
- LCN2 (lipocalin 2)
- VCL (vinculin)
- CLIC4 (CLIC family member 4)
- LOC112694756 (uncharaterized LOC112694756)
- KRT19 (keratin 19)
- RPS8 (ribosomal protein S8)
- GFPT1 (glutamine--fructose-6-phosphate transaminase 1)
- RPLP1 (ribosomal protein lateral stalk subunit P1)
- NUMB (NUMB endocytic adaptor protein)
- TJP1 (tight junction protein 1)
- SERPINB6 (serpin family B member 6)
- EREG (epiregulin)
- INTS6 (integrator complex subunit 6)
- RPS25 (ribosomal protein S25)
- SLC6A14 (solute carrier family 6 member 14)
- RACK1 (receptor for activated C kinase 1)
- IFI6 (interferon alpha inducible protein 6)
- BTG1 (BTG anti-proliferation factor 1)
- INSIG1 (insulin induced gene 1)
- CFB (complement factor B)
- RPS21 (ribosomal protein S21)
- PHF3 (PHD finger protein 3)
- RUNX1 (RUNX family transcription factor 1)
- SYNRG (synergin gamma)
- NRG1 (neuregulin 1)
- ABTB2 (ankyrin repeat and BTB domain containing 2)
- SLC16A3 (solute carrier family 16 member 3)
- IGFBP3 (insulin like growth factor binding protein 3)

Set: Mitoxantrone (dihydrochloride)_CFPAC-1
Mitoxantrone (dihydrochloride) perturbation in CFPAC-1 cell line (Tahoe Therapeutics)
